Gene list: Acetamide
Species: Homo sapiens
Database: Enrichr library LINCS L1000 Chem Pert Consensus Sigs
Set type: genes differentially expressed after treatment with a drug or compound
Resource: https://maayanlab.cloud/sigcom-lincs/#/Download

Up-regulated or higher (247):
ABCC4, ADAM9, ADRB2, AK1, ALDH3B2, ALOX5AP, AMDHD2, APMAP, AQP4, AR, ARHGAP22, ARHGEF12, ATP5F1C, B4GALT1, BAALC, BACE2, BBOX1, BCS1L, BGN, BID, BIN1, BIRC5, BMP4, CALML5, CALR,
CASP7, CCNA2, CD164, CEACAM8, CHI3L1, CHN1, CHST1, CKAP2, CLC, CLCA2, CLIC3, CLU, CNOT3, COL5A1, COL8A1, COMT, COPS4, COX6A2, COXFA4L2, CP, CRABP2, CRIP2, CRISP3, CRK, CST6,
CST7, CSTA, CYCS, CYTL1, DCUN1D4, DEFA4, DICER1, DIPK1A, DNM1L, DRAM1, DUSP2, EFEMP1, EFHD1, EHF, ELANE, EMP3, ENO1, EPB41L1, ERGIC2, ETNPPL, FASN, FASTKD1, FBL, FGFR3, FGG,
FHOD1, FOCAD, FPGS, G6PD, GFAP, GPATCH8, GRB7, GYS1, HACD1, HEATR1, HLX, HOPX, HOXA5, HOXB2, HP, HPGD, HPR, HSPA14, HSPA8, HTRA1, IDH2, IDI1, IFITM3, IMPA2, ITGAE,
ITGB1BP1, ITGB2, JCHAIN, KAT2A, KCNN4, KLHDC3, KLK6, KMO, KRT16, LAPTM4B, LBP, LDHA, LMNB2, LOXL2, LPCAT1, LPIN1, LTF, MB, MCM6, MED21, MEIS1, MELK, MLC1, MMP8, MMP9,
MPC1, MPHOSPH6, MREG, MRPS12, MRPS35, MSC, MTRR, MUC1, MUC5B, MYBPC1, NNMT, NR2F1, NRIP1, NSMF, NT5DC2, NUSAP1, NXT2, OBSL1, ORM1, PACSIN3, PAPSS2, PAXIP1, PCLAF, PCNA, PDE4DIP,
PEA15, PEG10, PGK1, PITX1, PKM, PKP2, PLEKHM1, PLK1, PLPPR4, PMS1, PNMA2, POLD2, POLE2, POSTN, PPP1R3C, PRG2, PRKD2, PRKD3, PRODH, PSCA, PSMA2, PTK7, PXDN, PXMP2, QRSL1,
RAB5C, RAC3, RANBP1, RFTN1, RHCG, RIDA, RRM2, RTN2, RUNX3, S100A12, S100A7, S100A8, S100A9, SCEL, SCGB2A1, SFTPB, SFTPC, SIX2, SKP2, SLC1A3, SLC27A3, SLC2A4RG, SLC2A5, SLC38A1, SLN,
SLPI, SNRPB, SNRPD2, SPINK2, SPRR1A, SPTSSA, SRD5A1, SRSF1, SUCLA2, SUPV3L1, TARP, TASOR2, TBP, TDO2, TFRC, TGFB1, TGM1, THBS1, THBS2, TIA1, TIMM17A, TIMM22, TLE2, TMEM14A, TMEM267,
TMEM45A, TMPO, TNFRSF11B, TNNT1, TNS3, TOP2A, TP53I11, TPM4, TRAPPC6A, TXNDC9, TYMS, UBE2E3, UGCG, USP6NL, VBP1, VCAM1, VPS72, WDR37, WNT5A, WT1, ZDHHC6, ZNF512B

Down-regulated or lower (247):
ACTG2, ADA2, ADAMTS1, ADH5, ADIRF, AGTR1, AHNAK, AKAP12, AKR1C3, ALDH1A3, ALDOB, ANXA1, ANXA5, AOC3, AOX1, AP1S2, APLP2, APOLD1, ARG2, ARHGAP6, ARL4A, ATP10B, ATP1B3, AVPI1, BBX,
BTG2, CADM1, CARMIL1, CASP10, CBR3, CCDC86, CCN2, CD163, CD209, CD40, CD93, CDC42EP3, CDCP1, CDH1, CDKN1A, CDKN2C, CES1, CFD, CHAC1, CLGN, COL14A1, COLEC12, CPB1, CREB3L2, CSGALNACT1,
CTH, CTSB, CTSS, CTSZ, CXADR, CXCL10, CYBA, DACH1, DDIT3, DEFA6, DIXDC1, DNAJC12, DUOX2, DUSP4, DUSP6, EDNRB, EIF1AY, EIF5, EIF5A, EPB41L3, EPCAM, F13A1, FBXL5, FBXO21, FCGBP,
FEZ1, FGF13, FGL2, FRY, FRZB, FYB1, G0S2, GALC, GBP2, GDF15, GPA33, GPC3, GPM6B, GPX1, GPX2, GPX3, GSTM3, HDAC4, HEY1, HLA-DMB, HLA-DPB1, HLA-DQA1, HMOX1, HOXC6, ID1,
ID4, IDO1, IFI27, IGFBP5, INHBA, IRS2, ITGA6, ITM2A, JAM3, KCNAB1, KCNK1, KDM5D, KIF5C, KLF10, KLF11, KLHL21, KYNU, LAMB1, LAMC1, LAMC2, LAP3, LCK, LEF1, LGALS3, LGR5,
LXN, LY75, LYN, MAF, MAFB, MAP4K4, MID1, MME, MOCOS, MRPS16, MS4A4A, MSMB, MSN, MT1F, MT1M, MT1X, MX1, MXRA5, MYH11, NAAA, NBR1, NEDD9, NEFH, NELL2, NID1,
NID2, NLGN4X, NPTX2, NPY1R, NRCAM, NRP1, NTRK2, NTS, OLFM4, OSR2, PAK1, PALLD, PARM1, PCP4, PDK4, PDLIM4, PELI1, PELI2, PHLDA1, PKIA, PLA2G2A, PLAT, PLPP1, PNMA1, PPARG,
PPP3CA, PRDX2, PRSS3, PTGER2, PTGIS, PTPRN2, RARRES1, RBKS, RBM34, RBP1, REG1A, REG1B, REG3A, RHOBTB3, RNASE6, RNF128, RPL39L, RPS4Y1, RSAD2, RTCA, SAT1, SCD5, SCUBE2, SEMA6A, SERINC5,
SERPINA1, SERPINA3, SERPINB6, SFRP1, SIDT2, SLC19A2, SLC39A4, SLC3A2, SLC67A1, SLC7A7, SLC7A8, SMS, SMTN, SORBS1, SORD, SPINT2, SQSTM1, SRPX, ST6GALNAC2, STC1, STT3A, SUCO, SUSD4, SYT1, TAC1,
TBX3, TENT5A, TFF1, TFF3, TFPI2, TGFBI, TGIF1, THSD7A, TLR2, TM4SF20, TMEM158, TRIB2, TRIM8, TSPAN7, TTC17, TXNIP, UGDH, VAT1, VCL, WDR45, ZBTB20, ZNF586
